Gene set: Trimetrexate_HepG2/C3A
Species: Homo sapiens
Database: Harmonizome dataset Tahoe Therapeutics Tahoe 100M Perturbation Atlas
Description: Trimetrexate perturbation in HepG2/C3A cell line (Tahoe Therapeutics)
Set type: drug perturbation
Association: gene-drug perturbation associations by differential expression of gene following drug perturbation
Measurement: gene expression by RNA-seq

Increased expression (100):
AKAP12, RPS6, IGFBP1, RPS12, DSPP, ITGA2, EHBP1, GBE1, ERRFI1, EIF3A, PLOD2, SAMD4A, DCBLD2, PLCB1, FRMD5, PDLIM5, KLF6, TF, HSP90AB1, RPS8, TRIO, DLC1, RPL37A, APLP2, EEPD1,
HSP90AA1, HSPD1, RACK1, FAM107B, RPS2, VMP1, RERE, NKD1, NRIP1, RPL26, SPATS2L, SLC2A3, RPS21, DOCK4, NEDD4L, FOXP1, RASA2, UACA, CCL20, FAM13A, IGF2BP2, SVIL, VEGFA, YWHAE, SORL1,
MT2A, BHLHE40, RNASET2, NAP1L1, ANKRD11, AKAP13, PTPRN2, RPS17, OSBPL10, RPL31, TTC3, NFE2L1, ITGA6, DTNA, ASXL1, MBNL1, WWTR1, TNS1, OSBPL9, ANKRD1, ABTB2, ARHGAP26, OSBPL8, MACF1, SMAD3,
RPS3, RASGRF2, SHB, EPC2, BNIP3, DUSP6, SEC31A, FKTN, LPIN2, KIF5B, AFF1, LMCD1, GOLGA4, RBBP6, MYO6, SOX9, HNRNPU, FAT1, THOC2, ATP10A, HSPH1, LAMC1, TLE4, BZW1, GAREM1

Decreased expression (100):
- APOB (apolipoprotein B)
- FN1 (fibronectin 1)
- SERPINA3 (serpin family A member 3)
- C3 (complement C3)
- APOA2 (apolipoprotein A2)
- HSP90B1 (heat shock protein 90 beta family member 1)
- PABPC1 (poly(A) binding protein cytoplasmic 1)
- GPC3 (glypican 3)
- LRMDA (leucine rich melanocyte differentiation associated)
- STAT1 (signal transducer and activator of transcription 1)
- SERPINA1 (serpin family A member 1)
- HMGA1 (high mobility group AT-hook 1)
- SDC4 (syndecan 4)
- PERP (p53 apoptosis effector related to PMP22)
- UBC (ubiquitin C)
- SOX5 (SRY-box transcription factor 5)
- GAPDH (glyceraldehyde-3-phosphate dehydrogenase)
- ZBTB20 (zinc finger and BTB domain containing 20)
- SERPINE1 (serpin family E member 1)
- TPT1 (tumor protein, translationally-controlled 1)
- SCD (stearoyl-CoA desaturase)
- TMEM123 (transmembrane protein 123)
- TM4SF1 (transmembrane 4 L six family member 1)
- KRT8 (keratin 8)
- EGR1 (early growth response 1)
- A2M (alpha-2-macroglobulin)
- RIGI (RNA sensor RIG-I)
- CALR (calreticulin)
- LYZ (lysozyme)
- PDIA3 (protein disulfide isomerase family A member 3)
- UBE2D2 (ubiquitin conjugating enzyme E2 D2)
- RPS24 (ribosomal protein S24)
- MARCKS (myristoylated alanine rich protein kinase C substrate)
- ACSL4 (acyl-CoA synthetase long chain family member 4)
- CP (ceruloplasmin)
- EIF2AK2 (eukaryotic translation initiation factor 2 alpha kinase 2)
- FTL (ferritin light chain)
- PEG3 (paternally expressed 3)
- RNF213 (ring finger protein 213)
- STAU1 (staufen double-stranded RNA binding protein 1)
- RAB1A (RAB1A, member RAS oncogene family)
- FBF1 (Fas binding factor 1)
- TNFSF14 (TNF superfamily member 14)
- FNDC3B (fibronectin type III domain containing 3B)
- PARD3 (par-3 family cell polarity regulator)
- NPAS2 (neuronal PAS domain protein 2)
- PHLDA1 (pleckstrin homology like domain family A member 1)
- ELL2 (elongation factor for RNA polymerase II 2)
- MAP1LC3B (microtubule associated protein 1 light chain 3 beta)
- LDHA (lactate dehydrogenase A)
- PTBP3 (polypyrimidine tract binding protein 3)
- PGK1 (phosphoglycerate kinase 1)
- ZMYND8 (zinc finger MYND-type containing 8)
- AMBP (alpha-1-microglobulin/bikunin precursor)
- MX2 (MX dynamin like GTPase 2)
- CFB (complement factor B)
- HDLBP (high density lipoprotein binding protein)
- GLRX (glutaredoxin)
- RPS27A (ribosomal protein S27a)
- TPM4 (tropomyosin 4)
- TIMP1 (TIMP metallopeptidase inhibitor 1)
- H3-3B (H3.3 histone B)
- PTPN12 (protein tyrosine phosphatase non-receptor type 12)
- KPNB1 (karyopherin subunit beta 1)
- PLA2G2A (phospholipase A2 group IIA)
- PNRC1 (proline rich nuclear receptor coactivator 1)
- RBCK1 (RANBP2-type and C3HC4-type zinc finger containing 1)
- EFNA1 (ephrin A1)
- CAPZA1 (capping actin protein of muscle Z-line subunit alpha 1)
- ITIH2 (inter-alpha-trypsin inhibitor heavy chain 2)
- YWHAB (tyrosine 3-monooxygenase/tryptophan 5-monooxygenase activation protein beta)
- TRAM1 (translocation associated membrane protein 1)
- SOD2 (superoxide dismutase 2)
- PKM (pyruvate kinase M1/2)
- APOC1 (apolipoprotein C1)
- ERO1A (endoplasmic reticulum oxidoreductase 1 alpha)
- IFITM3 (interferon induced transmembrane protein 3)
- CALD1 (caldesmon 1)
- ISG15 (ISG15 ubiquitin like modifier)
- EIF4A1 (eukaryotic translation initiation factor 4A1)
- YAP1 (Yes1 associated transcriptional regulator)
- PTCHD4 (patched domain containing 4)
- RPL8 (ribosomal protein L8)
- RTN4 (reticulon 4)
- MBNL3 (muscleblind like splicing regulator 3)
- MED13L (mediator complex subunit 13L)
- HLA-B (major histocompatibility complex, class I, B)
- PARP14 (poly(ADP-ribose) polymerase family member 14)
- IFI6 (interferon alpha inducible protein 6)
- DEK (DEK proto-oncogene)
- HELZ2 (helicase with zinc finger 2)
- PHF21A (PHD finger protein 21A)
- ASGR2 (asialoglycoprotein receptor 2)
- NIPBL (NIPBL cohesin loading factor)
- EEF2 (eukaryotic translation elongation factor 2)
- IFITM1 (interferon induced transmembrane protein 1)
- SLF2 (SMC5/6 complex localization factor 2)
- SLC6A14 (solute carrier family 6 member 14)
- PELI1 (pellino E3 ubiquitin protein ligase 1)
- TFPI (tissue factor pathway inhibitor)
